# Cd141 Dendritic Synovial Fluid GSE98950 1

Organism: Homo sapiens
Source: Enrichr library RNAseq Automatic GEO Signatures Human
Set type: genes differentially expressed between conditions of a GEO RNA-seq study

Up-regulated or higher (250):
A2M, AARS1, ABCD2, ABI2, AC004019.10, AC005042.2, AC011330.5, AC073464.7, ADAM19, AGFG2, AGPAT3, AIDA, ALCAM, ANKH, ANKIB1, ANKRD20A4P, APOL1, ARHGAP31, ASAP2, ASCC3, ATF7IP, ATL3, ATP6V0E1, BANF1P4, BBS10,
BCAR1, BHLHE41, BMP2K, BMS1P10, BTLA, C1orf198, C1orf21, CACNA1H, CALCRL, CCDC92, CCND1, CD226, CD84, CDKL5, CECR2, CEP15, CFL1P3, CIITA, CNOT6, CPAP, CREBL2, CSF2RA, CST7, CTD-2135J3.4, CXCL13,
CYP4F35P, DBI, DBNL, DCAF7, DCLRE1B, DDX11L1, DHTKD1, DIMT1, DIPK1A, DIRAS1, DLGAP4, DMD, DNAJC6, DOCK10, DOK6, DPYSL2, DSE, DYNC1I2, EEA1, EEF1DP3, EGLN1, ENTPD1, EPB41L1, EPHB3, EXOC5,
F11R, FAM135A, FAM20B, FAM219A, FAM89A, FBXO17, FBXO27, FCHSD2, FJX1, FKBP4, FMNL2, FN1, FRMD4A, FRY, GAS6, GCLC, GDPD5, GLB1, GNAO1, GNG10, GOLPH3, GOLPH3L, GPR161, GPR171, GRB10,
GS1-115G20.2, GSN, GSPT1, HMOX1, HPS5, HS3ST1, HSD17B14, HSPB1, HSPE1-MOB4, IL21R, JAZF1, KLF8, KPNA1, LARS1, LDLRAD3, LIMCH1, LMNB1, LRRC18, LRRC8D, LRRK2, MAGEF1, MAGI3, MAML2, MAP3K6, MAP4,
MARCHF3, MCOLN2, MFHAS1, MMS19, MRPS6, MRTFA, MSANTD4, MTATP6P11, MTUS2, MYO1C, MYO6, MYO9A, NAV1, NCOA7, NECTIN1, NETO2, NGFR, NHSL3, NIBAN1, NLK, NMT1, NUP205, OGDH, OSBPL3, OXNAD1,
PCMTD1, PELP1, PLEKHG4B, PLEKHM3, PLS3, PPP1R26, PRAG1, PRDX1, PRKAR1A, PSEN2, PTMS, PTPDC1, PTPRO, PXDC1, RAB11FIP3, RAB29, RAB30, RAB31, RAB4B, RAB7B, RABGAP1L, RASAL2, RASGRP3, RASSF8, REEP3,
RFTN1, RFX5, RGS11, RHBDD1, RHOXF2B, RIMKLBP2, RMI2, ROBO1, ROR1, RP11-1198D22.1, RP11-176H8.1, RP11-195B21.3, RP11-298A10.1, RP11-298A10.2, RP11-392E22.9, RP11-484D2.3, RP11-561B11.2, RP11-647O20.1, RP11-811I15.1, RP4-597J3.1, RP5-916O11.3, RPL12P31, RPS6KA2, RPS6KC1, RTN4R,
S100B, SAMM50P1, SELPLG, SEMA4F, SEPTIN11, SLC1A5, SLC25A17, SLC36A1, SLC41A2, SLC71A2, SLC7A1, SLCO5A1, SMC1A, SMIM14, SNAP23, SNX18P8, SNX19, SNX25, SOX30, SPRED1, SPTBN5, STRIP2, STT3A, TAP2, TAS2R43,
TBC1D4, TBC1D9, TEX2, TGDS, THRB, TIAM1, TM6SF1, TMEM185B, TMSB4X, TNRC18P1, TOX2, TSNARE1, TSPAN13, TSPYL5, TUBB2B, VAC14, VMO1, VPS50, XCR1, YTHDC2, ZDHHC17, ZMAT3, ZMYND15, ZNF462, ZNF516

Down-regulated or lower (250):
ABHD5, AC010970.2, ADAP1, ADGRA2, AHDC1, AHR, AMPD2, AMZ2P1, ANOS2P, ANXA1, ARHGAP26, ARID4A, ATG14, ATG2A, B3GNT2, B3GNT5, BEST1, C3orf62, C4orf33, C5AR1, CALM2P2, CARD19, CCDC88C, CCDC93, CCL3L3,
CCNL1, CCP110, CD22, CDC40, CDC42EP3, CDC5L, CEBPA, CEBPB, CEP295NL, CEP95, CHD1, CHML, CNIH4, COQ10B, CPD, CR1, CSGALNACT2, CTB-133G6.1, CWC25, DCTN4, DDIT3, DDIT4, DDX3Y, DEDD2, DENND3,
DHRS3, DNAJC3, DNMBP, DYNLT4, EAF1, EIF1AY, ELF4, ELL, EMC3, FAM8A1, FAM91A1, FCN1, FOS, FOSB, FOSL2, FOXO3, FURIN, FZR1, G0S2, GABARAPL1, GAPVD1, GGA1, GPATCH11, GPR35, GTF2F1,
H2BC4, HBEGF, HIC1, HIF1A, IKZF5, IPO4, IRAK1, IRF2BP2, IRS2, ISCA1, ITPRIP, KANSL2, KDM5D, KLHL15, KMT5C, LASP1NB, LCMT2, LCP2, LGALS8, LILRA6, LRRC25, LRRC32, LST1, LTA4H, LY6G6C,
MACROH2A1, MADD, MAFB, MAP2K3, MCEMP1, MED26, MID1IP1, MIOS, MRPL37P1, MRPL44, MTCH1, MTRNR2L1, MTRNR2L11, MTRNR2L12, MTRNR2L6, MTRNR2L8, NECAP1, NEU4, NFKBIB, NHERF1, NID1, NR1D2, NRSN1, NUDT13, NXF1,
OAZ2, ODR4, OSM, OTUD4, PARP8, PDE4D, PELI2, PEX6, PHACTR1, PHAF1, PHF1, PHLDA1, PIK3IP1, PIK3R1, PILRA, PITPNC1, PLAC8, PLAGL2, PLEKHM2, PLK3, PMS2P3, PNPLA8, POLG2, PPCDC, PPIF,
PRAM1, PRKCE, PRKY, PRMT2IP, PRRT3, PTX3, PYGL, QSOX1, RAB1A, RAC2, RAE1, RB1CC1, RBBP6, REC8, RELT, RIMBP3C, RIPK2, RIT1, RNF138, RP11-309L24.4, RP11-343H5.4, RP11-507K12.1, RPL22L1, RPS4Y1, RREB1,
RRN3P1, RUNX3, S100A8, S100A9, SAP130, SAP30BP, SAR1B, SAT1, SERTAD1, SETD2, SH2B2, SHB, SIRPB1, SLC35B2, SLC44A2, SMAD3, SMG6, SMOX, SNX18, SORL1, SP3, SPAST, SPTY2D1, ST6GALNAC6, STAM,
STK26, STX10, STX11, TAGAP, TAGLN, TENT5A, TKT, TLE3, TLE4, TMEM127, TMF1, TNF, TOM1, TOMM40L, TPD52L2, TRAF3IP2, TRAF3IP3, TREM1, TSPYL2, TTC21B, TVP23CP1, TXLNGY, UBAP1, UBE2D1, UBXN11,
UBXN7, UPRT, USF3, USP15, USP3, USP9Y, USPL1, UTY, VAMP2, VIPR1, VPS37B, WASHC2C, WTAP, YTHDC1, ZBTB11, ZBTB43, ZDHHC7, ZEB2, ZFP36L2, ZFP91-CNTF, ZFY, ZNF317, ZNF395, ZNF687, ZNF791

Study: GSE98950
